# DC-59-NQ20_0.01uM

Organism: Homo sapiens
Source: Harmonizome dataset NIBR DRUG-seq U2OS MoA Box Gene Expression Profiles
Set type: drug perturbation
Association: gene-drug perturbation associations by differential expression of gene following drug perturbation
Measurement: gene expression by RNA-seq

Dose=0.01uM, Vx-702, P38a kinase inhibitor targeting MAPK14 (Novartis, 10341154)

Increased expression (154):
CCT7, RPL37A, UBB, RPS21, SNRPB, RPS15, NDUFA9, COX6B1, C19orf33, UBA52, GAPDH, KRT17, TIMM17B, TBCB, RPLP2, COX8A, RPL38, ROMO1, ATOX1, SEM1, RPS29, RPS5, RPL18, TAGLN, SF3B5,
TMEM109, RPS27, HSPB1, UQCC3, CST3, TMEM9, LAMTOR4, POLR2L, TIMP1, TPM2, NDUFA3, RPS3, MVP, RPL8, NDUFB7, UQCR11, VPS28, NDUFB10, PHPT1, RPL41, LGALS1, MYDGF, UQCR10, EIF5AL1, SCAND1,
LOC112694756, MICOS13, TMEM256, LMNA, FOXP1, DTYMK, RPL35A, MED10, GALE, GAMT, HDGF, COMMD4, SEC61A1, ASL, EIF6, C12orf57, CLU, PSMC3, TUFM, RPS15A, MTLN, HMGA1, RPL28, PHGDH, HSD17B10,
FAU, MRPL14, PITPNM1, LSM7, NDUFA13, GSDMD, GALK1, TMEM205, RABAC1, ASPSCR1, AP2S1, FIS1, TECR, TNNI3, NF2, MZT2B, RPL36, C1D, ARL2, RPS9, NDUFA2, RPS14, UBL5, CISD3, POLR2F,
NDUFAF8, PTGES2, AIFM2, NDUFS7, SSNA1, HSPBP1, NDUFA11, NHP2, YDJC, CLIC1, NAA38, MRPL36, CCNI, DDAH2, C19orf81, SNRPD2, UBA1, MLF2, RPL18A, TOMM40, RPL39, OST4, EDF1, NDUFV1, RPLP1,
CDC37, COX5B, GADD45GIP1, PPP4C, TSTD1, CENPM, OBSL1, S100A6, FES, BSG, FDXR, CALR, MRPL52, PTOV1, SCYL1, ACD, KEAP1, ARPC4-TTLL3, NCSTN, DMAC1, ASAH1, MZT2A, EEF1A2, GPAA1, KISS1,
MFAP2, TRIP6, ZNHIT1, PINX1

Decreased expression (55):
BLOC1S5, EIF4G2, TCAIM, YBX3, SCPEP1, LRRC37B, TLNRD1, TPT1, RXYLT1, CMTM3, CEP70, RNASE1, CAV1, RPS8, ARPC2, EIF2AK1, BICD1, EEF1A1, FTH1, PRCC, YBX1, CDK2AP1, MRGBP, EIF1, EID1,
RTRAF, UBE2E3, MASTL, TMSB4X, CNBP, WBP11, NSD3, RAB5IF, C12orf75, EI24, RTL8A, ARPC1A, RPL6, ARL2BP, EXOSC3, TARDBP, DENND1A, MAP3K7CL, VTI1B, PABPC4, ATXN2, RPS6, RRS1, GLRX5, MOGAT2,
MAGEA1, STK17A, YWHAZ, MAPK9, MBTPS1

Link: https://pubchem.ncbi.nlm.nih.gov/compound/10341154
